BC-97-SZ42_10uM
Homo sapiens, Harmonizome dataset NIBR DRUG-seq U2OS MoA Box Gene Expression Profiles

Dose=10uM, (R)-N-(3-methoxy-4-(4-methyl-1H-imidazol-1-yl)phenyl)-4-methyl-2-phenyl-2,3,4,5-tetrahydropyrido[3,2-f][1,4]oxazepin-8-amine, Known Gamma secretase modulator targeting PSEN2 (Novartis, 49820856)

Link: https://pubchem.ncbi.nlm.nih.gov/compound/49820856
Set type: drug perturbation
Association: gene-drug perturbation associations by differential expression of gene following drug perturbation
Measurement: gene expression by RNA-seq

Increased expression (54):
- MT2A (metallothionein 2A)
- EIF4EBP1 (eukaryotic translation initiation factor 4E binding protein 1)
- KISS1 (KiSS-1 metastasis suppressor)
- GRINA (glutamate ionotropic receptor NMDA type subunit associated protein 1)
- RPL18A (ribosomal protein L18a)
- TIMP1 (TIMP metallopeptidase inhibitor 1)
- HMGA1 (high mobility group AT-hook 1)
- RPS5 (ribosomal protein S5)
- RPL28 (ribosomal protein L28)
- GPX4 (glutathione peroxidase 4)
- RPS15 (ribosomal protein S15)
- RPL37 (ribosomal protein L37)
- CHPF (chondroitin polymerizing factor)
- SERF2 (small EDRK-rich factor 2)
- SSR4 (signal sequence receptor subunit 4)
- RHOG (ras homolog family member G)
- RPL13A (ribosomal protein L13a)
- MRPL13 (mitochondrial ribosomal protein L13)
- NOP53 (NOP53 ribosome biogenesis factor)
- ATP6V0B (ATPase H+ transporting V0 subunit b)
- DHCR7 (7-dehydrocholesterol reductase)
- MT1E (metallothionein 1E)
- RPL18 (ribosomal protein L18)
- DPM3 (dolichyl-phosphate mannosyltransferase subunit 3, regulatory)
- RPLP1 (ribosomal protein lateral stalk subunit P1)
- LAMTOR4 (late endosomal/lysosomal adaptor, MAPK and MTOR activator 4)
- RPL15 (ribosomal protein L15)
- ERGIC3 (ERGIC and golgi 3)
- MVD (mevalonate diphosphate decarboxylase)
- ITGB5 (integrin subunit beta 5)
- RPS27 (ribosomal protein S27)
- FAU (FAU ubiquitin like and ribosomal protein S30 fusion)
- RPS19BP1 (ribosomal protein S19 binding protein 1)
- MZT2B (mitotic spindle organizing protein 2B)
- DDIT4 (DNA damage inducible transcript 4)
- FTL (ferritin light chain)
- SQSTM1 (sequestosome 1)
- LAGE3 (L antigen family member 3)
- MZT2A (mitotic spindle organizing protein 2A)
- SCD (stearoyl-CoA desaturase)
- SLC3A2 (solute carrier family 3 member 2)
- GUK1 (guanylate kinase 1)
- BLOC1S1 (biogenesis of lysosomal organelles complex 1 subunit 1)
- FDPS (farnesyl diphosphate synthase)
- HRNR (hornerin)
- HDAC5 (histone deacetylase 5)
- C12orf57 (chromosome 12 open reading frame 57)
- CCDC85B (coiled-coil domain containing 85B)
- RNASEK (ribonuclease K)
- RPL37A (ribosomal protein L37a)
- RFNG (RFNG O-fucosylpeptide 3-beta-N-acetylglucosaminyltransferase)
- LY6E (lymphocyte antigen 6 family member E)
- SELENOM (selenoprotein M)
- PYCR1 (pyrroline-5-carboxylate reductase 1)

Decreased expression (30):
- TPM1 (tropomyosin 1)
- ACTG1 (actin gamma 1)
- PTMA (prothymosin alpha)
- TMSB4X (thymosin beta 4 X-linked)
- JPT1 (Jupiter microtubule associated homolog 1)
- CPA4 (carboxypeptidase A4)
- RAN (RAN, member RAS oncogene family)
- MICAL2 (microtubule associated monooxygenase, calponin and LIM domain containing 2)
- TCF12 (transcription factor 12)
- POTEF (POTE ankyrin domain family member F)
- PFN2 (profilin 2)
- COL12A1 (collagen type XII alpha 1 chain)
- CCDC34 (coiled-coil domain containing 34)
- SCLT1 (sodium channel and clathrin linker 1)
- HNRNPA2B1 (heterogeneous nuclear ribonucleoprotein A2/B1)
- SYNJ2BP (synaptojanin 2 binding protein)
- NOL9 (nucleolar protein 9)
- RBM3 (RNA binding motif protein 3)
- TUBA1B (tubulin alpha 1b)
- DYNC1I2 (dynein cytoplasmic 1 intermediate chain 2)
- MAGEA3 (MAGE family member A3)
- MYL6 (myosin light chain 6)
- CNN1 (calponin 1)
- ASH2L (ASH2 like, histone lysine methyltransferase complex subunit)
- GMFB (glia maturation factor beta)
- SYCP2 (synaptonemal complex protein 2)
- STMN1 (stathmin 1)
- PCLAF (PCNA clamp associated factor)
- ZNF326 (zinc finger protein 326)
- PIAS1 (protein inhibitor of activated STAT 1)
